Organism: Homo sapiens
Source: Harmonizome dataset Carcinogenome Chemical Perturbation Carcinogenicity Signatures
Set type: small molecule perturbation
Association: gene-small molecule perturbation associations by differential expression of gene following small molecule perturbation
Measurement: gene expression by L1000 assay

Increased expression (24):
- DYNLT3 (dynein light chain Tctex-type 3)
- AMDHD2 (amidohydrolase domain containing 2)
- SMARCD2 (SWI/SNF related BAF chromatin remodeling complex subunit D2)
- ADGRE5 (adhesion G protein-coupled receptor E5)
- SQOR (sulfide quinone oxidoreductase)
- IKBKE (inhibitor of nuclear factor kappa B kinase subunit epsilon)
- LYN (LYN proto-oncogene, Src family tyrosine kinase)
- CCNF (cyclin F)
- ABHD6 (abhydrolase domain containing 6, acylglycerol lipase)
- MAPKAPK5 (MAPK activated protein kinase 5)
- LAGE3 (L antigen family member 3)
- NUDT9 (nudix hydrolase 9)
- ATP11B (ATPase phospholipid transporting 11B (putative))
- GPATCH8 (G-patch domain containing 8)
- GSTZ1 (glutathione S-transferase zeta 1)
- FGF21 (fibroblast growth factor 21)
- IKZF1 (IKAROS family zinc finger 1)
- CEP57 (centrosomal protein 57)
- PPARG (peroxisome proliferator activated receptor gamma)
- LCN2 (lipocalin 2)
- PRR15L (proline rich 15 like)
- CSK (C-terminal Src kinase)
- E2F8 (E2F transcription factor 8)
- PLSCR1 (phospholipid scramblase 1)

Decreased expression (24):
- CDC20 (cell division cycle 20)
- CCNB1 (cyclin B1)
- PCNA (proliferating cell nuclear antigen)
- TARBP1 (tRNA guanosine 2 -O-methyltransferase TARBP1)
- SLC5A6 (solute carrier family 5 member 6)
- ST6GALNAC2 (ST6 N-acetylgalactosaminide alpha-2,6-sialyltransferase 2)
- TLCD3A (TLC domain containing 3A)
- CNDP2 (carnosine dipeptidase 2)
- CASP7 (caspase 7)
- GNAS (GNAS complex locus)
- LDHD (lactate dehydrogenase D)
- TCTN1 (tectonic family member 1)
- PEG10 (paternally expressed 10)
- NT5DC2 (5'-nucleotidase domain containing 2)
- PRPF4 (pre-mRNA splicing tri-snRNP complex factor PRPF4)
- IARS2 (isoleucyl-tRNA synthetase 2, mitochondrial)
- RNF167 (ring finger protein 167)
- NRIP1 (nuclear receptor interacting protein 1)
- HACD3 (3-hydroxyacyl-CoA dehydratase 3)
- ZDHHC6 (zDHHC palmitoyltransferase 6)
- CAB39 (calcium binding protein 39)
- EIF5 (eukaryotic translation initiation factor 5)
- ACAA1 (acetyl-CoA acyltransferase 1)
- DDIT4 (DNA damage inducible transcript 4)

Set: CRCGN012_HEPG2_24H:M23
pregnenolone 1.33 um perturbation at 24 h in HEPG2 (Carcinogenome)
